Organism: Homo sapiens
Source: Harmonizome dataset Carcinogenome Chemical Perturbation Carcinogenicity Signatures
Set type: small molecule perturbation
Association: gene-small molecule perturbation associations by differential expression of gene following small molecule perturbation
Measurement: gene expression by L1000 assay

Increased expression (18):
NOSIP, ST3GAL5, MYLK, PPARG, LYN, NUDT9, BACE2, GSTZ1, PEX11A, MAPKAPK5, CHN1, PRR15L, PFKL, ANO1, SYNE2, MARCKSL1, RAB4A, UBQLN2

Decreased expression (16):
CNDP2 CCNB2 OXA1L GNAS HMGCS1 IARS2 TARBP1 LDHD CAB39 CISD1 CDC25B EIF5 ABL1 LPIN1 DDIT4 YME1L1

Set: CRCGN013_HEPG2_24H:N09
glutaraldehyde 9.7 um perturbation at 24 h in HEPG2 (Carcinogenome)
